# CPC019 MCF7 6H-BRD-K60070073-10.0

Organism: Homo sapiens
Source: Enrichr library LINCS L1000 Chem Pert
Set type: genes differentially expressed after treatment with a drug or compound
Resource: https://clue.io/

Up-regulated or higher (69):
ABCF2 ADCY2 ADH5 ALDH7A1 ALDOB AOX1 ASRGL1 ATRAID BRCA2 C2CD5 C5 CAPG CAPRIN1 CCL25 CDH3 CDHR1 CTNNAL1 CYP2E1 DKFZP434A062 DNAH9 DPF2 DRD2 EDEM1 ENDOU ERLIN1
FAM50A HUNK HUS1 IDH3A INO80B ITGA4 ITPR1 JAG2 JPT2 KAZN LDLRAP1 LOXL1 MBNL1 MEAK7 MTCL1 MVB12B NCKAP1 NPAT NPHP4 OSBPL7 P2RY2 PKP3 POLR1HASP PTK2B PTMA
PWP1 RELB SIGLEC8 SLC25A13 SLC27A3 SMYD3 SOS2 SPICE1 TAF4 TAX1BP1 TBPL1 XRCC4 ZNF839 ZNF84 ZNF93 ZNHIT1 ZNRF4 ZP2 ZRSR2

Down-regulated or lower (22):
- ALDOA (aldolase, fructose-bisphosphate A)
- WIPF2 (WAS/WASL interacting protein family member 2)
- CALCOCO1 (calcium binding and coiled-coil domain 1)
- XPO7 (exportin 7)
- CD8A (CD8 subunit alpha)
- ATXN7L1 (ataxin 7 like 1)
- NOTCH1 (notch receptor 1)
- RAB5C (RAB5C, member RAS oncogene family)
- ECEL1 (endothelin converting enzyme like 1)
- RALGDS (ral guanine nucleotide dissociation stimulator)
- CDK10 (cyclin dependent kinase 10)
- CLEC1B (C-type lectin domain family 1 member B)
- CRB1 (crumbs cell polarity complex component 1)
- CASP10 (caspase 10)
- NTRK2 (neurotrophic receptor tyrosine kinase 2)
- ZXDB (zinc finger X-linked duplicated B)
- GTF2E2 (general transcription factor IIE subunit 2)
- ATP6V0A2 (ATPase H+ transporting V0 subunit a2)
- ZNF451 (zinc finger protein 451)
- MIR9-1HG (MIR9-1 host gene)
- IDE (insulin degrading enzyme)
- CD86 (CD86 molecule)
